Organism: Homo sapiens
Source: Enrichr library LINCS L1000 Chem Pert
Set type: genes differentially expressed after treatment with a drug or compound
Resource: https://clue.io/

Up-regulated or higher (109):
- ABCD3 (ATP binding cassette subfamily D member 3)
- ACOX1 (acyl-CoA oxidase 1)
- ADGRB1 (adhesion G protein-coupled receptor B1)
- ADGRE5 (adhesion G protein-coupled receptor E5)
- AFF1 (ALF transcription elongation factor 1)
- AGER (advanced glycosylation end-product specific receptor)
- ALDH1A3 (aldehyde dehydrogenase 1 family member A3)
- ALG12 (ALG12 alpha-1,6-mannosyltransferase)
- ALMS1 (ALMS1 centrosome and basal body associated protein)
- ANK3 (ankyrin 3)
- APMAP (adipocyte plasma membrane associated protein)
- ATG5 (autophagy related 5)
- ATP5MJ (ATP synthase membrane subunit j)
- ATP6V0A1 (ATPase H+ transporting V0 subunit a1)
- BAD (BCL2 associated agonist of cell death)
- BCKDHB (branched chain keto acid dehydrogenase E1 subunit beta)
- BTD (biotinidase)
- C1QB (complement C1q B chain)
- CALHM2 (calcium homeostasis modulator family member 2)
- CAPN10 (calpain 10)
- CAPN9 (calpain 9)
- CCL17 (C-C motif chemokine ligand 17)
- CD27 (CD27 molecule)
- CD4 (CD4 molecule)
- CD8B (CD8 subunit beta)
- CDC14B (cell division cycle 14B)
- CDK10 (cyclin dependent kinase 10)
- CDK13 (cyclin dependent kinase 13)
- CDKL3 (cyclin dependent kinase like 3)
- CEP72 (centrosomal protein 72)
- CILP (cartilage intermediate layer protein)
- CNOT6 (CCR4-NOT transcription complex subunit 6)
- COL4A3 (collagen type IV alpha 3 chain)
- CPSF7 (cleavage and polyadenylation specific factor 7)
- CST6 (cystatin E/M)
- CSTA (cystatin A)
- DCAF11 (DDB1 and CUL4 associated factor 11)
- DNASE1L2 (deoxyribonuclease 1 like 2)
- DPT (dermatopontin)
- DTX2 (deltex E3 ubiquitin ligase 2)
- DYNC1LI2 (dynein cytoplasmic 1 light intermediate chain 2)
- E2F3 (E2F transcription factor 3)
- ECEL1 (endothelin converting enzyme like 1)
- ENPP1 (ectonucleotide pyrophosphatase/phosphodiesterase 1)
- FUBP1 (far upstream element binding protein 1)
- GJB3 (gap junction protein beta 3)
- GNA15 (G protein subunit alpha 15)
- GPX1 (glutathione peroxidase 1)
- GRK6 (G protein-coupled receptor kinase 6)
- GUCY1B2 (guanylate cyclase 1 soluble subunit beta 2 (pseudogene))
- H2AZ1 (H2A.Z variant histone 1)
- HIC2 (HIC ZBTB transcriptional repressor 2)
- HK2 (hexokinase 2)
- HLA-DRA (major histocompatibility complex, class II, DR alpha)
- HNRNPA3 (heterogeneous nuclear ribonucleoprotein A3)
- ICAM2 (intercellular adhesion molecule 2)
- IER3IP1 (immediate early response 3 interacting protein 1)
- IL22RA1 (interleukin 22 receptor subunit alpha 1)
- INF2 (inverted formin 2)
- IPO7 (importin 7)
- ITCH (itchy E3 ubiquitin protein ligase)
- ITGA7 (integrin subunit alpha 7)
- ITGA8 (integrin subunit alpha 8)
- JMJD7 (jumonji domain containing 7)
- JUN (Jun proto-oncogene, AP-1 transcription factor subunit)
- KCNA2 (potassium voltage-gated channel subfamily A member 2)
- KIAA0894
- KIF1C (kinesin family member 1C)
- KLHL20 (kelch like family member 20)
- KRT31 (keratin 31)
- LILRB3 (leukocyte immunoglobulin like receptor B3)
- LINC03124 (long independently transcribed non-coding RNA 3124)
- LONP2 (lon peptidase 2, peroxisomal)
- LUM (lumican)
- MIIP (migration and invasion inhibitory protein)
- MOG (myelin oligodendrocyte glycoprotein)
- NCOA3 (nuclear receptor coactivator 3)
- NEU2 (neuraminidase 2)
- NOX1 (NADPH oxidase 1)
- NR2E3 (nuclear receptor subfamily 2 group E member 3)
- NR3C1 (nuclear receptor subfamily 3 group C member 1)
- NR3C2 (nuclear receptor subfamily 3 group C member 2)
- NR4A3 (nuclear receptor subfamily 4 group A member 3)
- NRG2 (neuregulin 2)
- NRIP3 (nuclear receptor interacting protein 3)
- NRP1 (neuropilin 1)
- NRP2 (neuropilin 2)
- PPP2R5D (protein phosphatase 2 regulatory subunit B'delta)
- PRDM5 (PR/SET domain 5)
- PTMA (prothymosin alpha)
- RAB27A (RAB27A, member RAS oncogene family)
- RADX (RPA1 related single stranded DNA binding protein, X-linked)
- RETSAT (retinol saturase)
- RTN3 (reticulon 3)
- SMYD3 (SET and MYND domain containing 3)
- ST8SIA3 (ST8 alpha-N-acetyl-neuraminide alpha-2,8-sialyltransferase 3)
- TAX1BP1 (Tax1 binding protein 1)
- TCF12 (transcription factor 12)
- TCP10L3 (t-complex 10 like 3 (pseudogene))
- TGM2 (transglutaminase 2)
- TMEM230 (transmembrane protein 230)
- TRAM2 (translocation associated membrane protein 2)
- ULK2 (unc-51 like autophagy activating kinase 2)
- WASHC3 (WASH complex subunit 3)
- ZNF821 (zinc finger protein 821)
- ZNF83 (zinc finger protein 83)
- ZNF862 (zinc finger protein 862)
- ZWILCH (zwilch kinetochore protein)
- ZWINT (ZW10 interacting kinetochore protein)

Down-regulated or lower (82):
- JADE2 (jade family PHD finger 2)
- PLXDC1 (plexin domain containing 1)
- GRB10 (growth factor receptor bound protein 10)
- HAVCR1 (hepatitis A virus cellular receptor 1)
- SLC22A5 (solute carrier family 22 member 5)
- CYP2A7P1 (cytochrome P450 family 2 subfamily A member 7 pseudogene 1)
- SLC38A6 (solute carrier family 38 member 6)
- JMJD6 (jumonji domain containing 6, arginine demethylase and lysine hydroxylase)
- CYLD (CYLD lysine 63 deubiquitinase)
- CTRL (chymotrypsin like)
- ERVMER34-1 (endogenous retrovirus group MER34 member 1, envelope)
- PLSCR4 (phospholipid scramblase 4)
- AQP1 (aquaporin 1 (Colton blood group))
- NPR1 (natriuretic peptide receptor 1)
- ARHGAP25 (Rho GTPase activating protein 25)
- OPLAH (5-oxoprolinase, ATP-hydrolysing)
- CAT (catalase)
- HDAC6 (histone deacetylase 6)
- TP53BP2 (tumor protein p53 binding protein 2)
- CSH1 (chorionic somatomammotropin hormone 1)
- CA6 (carbonic anhydrase 6)
- SIKE1 (suppressor of IKBKE 1)
- HTRA1 (HtrA serine peptidase 1)
- FAIM (Fas apoptotic inhibitory molecule)
- HEMK1 (HemK methyltransferase 1, mitochondrial release factors N(5)-glutamine)
- PTK2B (protein tyrosine kinase 2 beta)
- AURKA (aurora kinase A)
- EDNRB (endothelin receptor type B)
- SERPINB3 (serpin family B member 3)
- CROCC (ciliary rootlet coiled-coil, rootletin)
- SNHG20 (small nucleolar RNA host gene 20)
- CSNK1A1 (casein kinase 1 alpha 1)
- ITSN1 (intersectin 1)
- POP5 (POP5 ribonuclease P/MRP subunit)
- EIF4EBP2 (eukaryotic translation initiation factor 4E binding protein 2)
- CRBN (cereblon)
- DMAC2L (distal membrane arm assembly component 2 like)
- SLC30A10 (solute carrier family 30 member 10)
- SLC29A1 (solute carrier family 29 member 1 (Augustine blood group))
- CA4 (carbonic anhydrase 4)
- PTPN6 (protein tyrosine phosphatase non-receptor type 6)
- SRPK3 (SRSF protein kinase 3)
- MVB12B (multivesicular body subunit 12B)
- ERC2 (ELKS/RAB6-interacting/CAST family member 2)
- SLC22A1 (solute carrier family 22 member 1)
- BIRC5 (baculoviral IAP repeat containing 5)
- ALX3 (ALX homeobox 3)
- FKBP4 (FKBP prolyl isomerase 4)
- CASP3 (caspase 3)
- CTF1 (cardiotrophin 1)
- EIF4E2 (eukaryotic translation initiation factor 4E family member 2)
- KLHL21 (kelch like family member 21)
- DDX10 (DEAD-box helicase 10)
- PLSCR2 (phospholipid scramblase 2)
- GOLPH3L (golgi phosphoprotein 3 like)
- PLXNA1 (plexin A1)
- HLA-DRA (major histocompatibility complex, class II, DR alpha)
- REEP5 (receptor accessory protein 5)
- FFAR2 (free fatty acid receptor 2)
- HOMER2 (homer scaffold protein 2)
- PLXNB1 (plexin B1)
- FOXG1 (forkhead box G1)
- SRGN (serglycin)
- IFNA2 (interferon alpha 2)
- REX1BD (required for excision 1-B domain containing)
- ATXN7L1 (ataxin 7 like 1)
- SMNDC1 (survival motor neuron domain containing 1)
- FCER1G (Fc epsilon receptor Ig)
- EDEM2 (ER degradation enhancing alpha-mannosidase like protein 2)
- LPGAT1 (lysophosphatidylglycerol acyltransferase 1)
- JPT2 (Jupiter microtubule associated homolog 2)
- ANXA11 (annexin A11)
- DBP (D-box binding PAR bZIP transcription factor)
- RFX1 (regulatory factor X1)
- KIF14 (kinesin family member 14)
- LHX1 (LIM homeobox 1)
- ADRB2 (adrenoceptor beta 2)
- FAM149A (family with sequence similarity 149 member A)
- SSTR3 (somatostatin receptor 3)
- SH3BP5 (SH3 domain binding protein 5)
- TCERG1 (transcription elongation regulator 1)
- HCG4 (HLA complex group 4)

Set: CPC006 RKO 6H-16-hydroxytriptolide-0.0799999982119
